HMGA1 (DataSet_03_124)
Homo sapiens, KnockTF

Method: differential expression after knockdown or knockout of a transcription factor or cofactor; direction is not given

Most changed genes, in the source's order (500):
MEST, MAGEC1, CASP7, GXYLT1, NCAPG, CAPN8, SPC25, SOAT1, CENPB, E2F8, KIF23, POLR3GL, GAS2L3, CCNE2, TCF19, KBTBD8, TGFBI, FBXO43, CCDC43, HMGA1, ABCG2, EIF5B, KIF4A, MAIP1, ANP32E,
GKN2, DDB2, CYP24A1, PSMD2, SUPT16H, AKR1B10, IL11, SERPINE1, MNS1, TIMP4, EXO1, NCAPG2, ZNF367, SKA3, CHMP4C, MYBL2, WDHD1, WIPF1, APOBEC3B, MAL2, ILF2, ABLIM3, PELP1, RELN, MDC1,
GPS2, CDCA8, RASSF3, AVEN, UHRF1, CENPF, DTL, TPX2, LYRM7, TMEM45A, MAP4K4, BLM, NES, KIF15, RBBP8, ZNF165, AURKB, PABIR2, PRC1, NUSAP1, WBP11, GNA12, CCDC34, GINS1, TSPAN8,
DSN1, CENPE, CDCA7, LNPK, TOP2A, CDCA3, PIR, NEMP1, TMEM216, COL6A3, PSMC3IP, HJURP, GNG11, WDR76, PSRC1, ZFP91, CTH, CDC6, KNTC1, CISD3, NCAPH, UNG, STK17A, KIF11, DEPDC1,
PRIM1, KRT15, GFPT2, MKI67, RRP1B, PHF19, SHCBP1, CALR, SSX2IP, GYS1, PPL, C5orf34, CRNKL1, ASPM, SUSD5, CXCL1, KAT2B, SHQ1, BICC1, RECQL, CENPM, NECTIN3, SPINK4, SH2D3A, RNPS1,
ADAM19, VWDE, MOCS2, ADPGK, CHAF1B, ATAD2, ALG10, ARHGEF26, RASD1, MCM10, NUCB2, COL3A1, ADO, R3HDM2, TRAIP, FBXL2, CDC45, APPL1, DLGAP5, SAC3D1, NAA40, ASF1B, ADIPOR1, BARD1, STRN4,
LAPTM5, PTGS1, SNRNP27, DYNC2I2, KIFC1, BANK1, RNF44, PLXDC2, NUF2, FBXO6, CCNA1, POLR3D, KIF14, CKAP2L, BRCA1, TIMELESS, LIPH, ISG20, STYK1, ADM, RAD54B, FBXO5, CCDC15, DCAF12, AFAP1L1,
POLR2D, SLC7A11, DPY19L2P2, RAD51AP1, CDCA2, PHACTR4, PRTFDC1, ZWINT, TRIP13, TTK, DONSON, CENPK, GNG10, UBR7, SHISA2, RLN2, ZNF596, B4GALT5, FGFBP1, LIFR, SRSF8, NEIL3, SFMBT1, NMRAL2P, MCM3,
ZNF629, SGO1, NOLC1, DDB1, ESPL1, FAM111B, PGRMC1, CLSPN, BUB1B, HELLS, DUSP10, CCDC86, UCA1, RASGRP1, LYPD6B, ARRDC4, CDK1, GPX3, ALDH3A2, FABP4, PKIB, NRM, XRCC4, C4orf46, TMED8,
TMEM138, ERBB4, CD24, CPOX, GTSE1, SARNP, DNAH12, CCNA2, TMEM156, RAD54L, KATNAL1, PREB, HAUS6, NAT10, DCK, LGR5, RRM2, SLC47A1, KIF20B, GFPT1, ELOVL7, C19orf53, UBE2S, SLC7A7, DPYD,
GLIS2, HIRIP3, LMNB1, KMT5A, OGFRL1, UBE2T, KIF20A, CLMN, FSAF1, DAXX, ISG15, SLAMF7, GLRX, TMEM38A, TDRKH, COL15A1, PRRG4, CCNB1, ATP10D, MCM6, GPR17, BEX2, NDC80, ABCB10, IFT70A,
APCDD1L, UBE2Q2, GPRASP1, TNPO3, PHB2, GINS3, PBK, GDPD1, CENPH, SCFD2, BFSP1, ZHX1, SKP2, BRCA2, CBLB, TOPBP1, MCM5, TSLIG3C, NRGN, CDCA5, MND1, ID3, CDK4, ST20, PRR16,
TCN1, SH3PXD2A, ORC1, LIG1, SDR16C5, NUPR1, LPGAT1, ZC3HAV1L, KIF18B, NSD2, TNFRSF11B, CPNE3, LY96, DEPDC1B, RSRC1, SLC12A2, DHFR, MYCT1, CHN1, ERCC6L, IL15RA, LYSMD2, CASP4, HAUS8, ANGPTL2,
SLC25A39, APOLD1, POLR1G, GPR137C, COPS2, FOXM1, BUD13, RNASEH2A, TTC19, PLAC8, CRTAM, POLE2, TCEA3, DNAJC21, ZBTB47, LINGO2, SMS, C1orf115, TAB2, TNNC1, DNAL1, TMEM45B, SMC2, EME1, SPAG5,
HMCN1, HEG1, ZNF85, NIBAN1, CAMK4, RRM1, MIS12, PPP1R3E, PPM1H, POLA1, MELK, TMCC3, CDCA7L, RALBP1, RAB11FIP1, IFIT1, LMLN, CTSK, TOR3A, BAMBI, SGO2, BRIP1, SDC1, DNER, PEX7,
SERPINI1, FAM24B, SH3BGRL2, FAT3, MASTL, DNA2, ITGB3BP, AFAP1L2, NEK2, NEURL1B, GRAMD1C, ANKRD6, OIP5, KIAA1549, FZD3, VSIR, SYNC, ZWILCH, RASSF4, CEP55, ZBTB4, MARVELD2, DENND2B, CHAC1, HMGN5,
SKA2, E2F1, PLEKHA1, WWP1, HMGB3, TACC3, DDX60L, SAP130, S100A3, IL1RAPL1, PAXIP1, KLF5, PGPEP1, CSRP2, ZBED2, NME5, TRIM44, LIN7C, LRRCC1, ROBO2, TROAP, ZCCHC10, SOX4, DUSP7, LDLRAD3,
PRKAR2B, ID1, CNOT6, DARS2, MCRS1, TPBG, TMEM214, PPME1, SMAD7, POLB, XPA, OAS1, LMBRD1, FANCI, SACK1D, BIRC2, CXCL11, STX3, XK, CHAC2, RGS10, MYH3, HBEGF, FEN1, NDUFS2,
C1orf226, CDC25A, SLITRK6, NASP, F11R, CHAF1A, TMEM184B, CBR3, SSR2, C4BPB, TPK1, ADGRG1, TNFRSF10A, BAP1, ZNF652, AMOTL2, NCAPD2, GSPT2, PLAU, ENPP5, RPS11, TPD52L2, RPS19BP1, VPS28, ZDHHC9,
HIPK2, FANCG, RCAN2, ARHGAP11A, CNGA1, HMGXB4, MMACHC, ANLN, COXFA4L3, RNF125, CLEC2B, MAK16, RHOD, SASS6, RSAD2, KCNN2, C12orf57, GCNA, CHEK1, CDC23, FIG4, ST3GAL6, RACGAP1, XRCC1, SDHAF2
